Organism: Homo sapiens
Source: Harmonizome dataset Tahoe Therapeutics Tahoe 100M Perturbation Atlas
Set type: drug perturbation
Association: gene-drug perturbation associations by differential expression of gene following drug perturbation
Measurement: gene expression by RNA-seq

Increased expression (100):
GAPDH, LMO7, ARIH1, GRAMD1B, MYH9, ELL2, KCNMA1, CEMIP, NSUN6, SLTM, BLZF1, SPAG9, PDE4D, PHLDB2, TES, NABP1, ATP2B1, HOMER1, TOP1, ABL2, FZR1, HIVEP2, HSP90AA1, EGR1, DSCAM,
CXCL8, NFKB1, SIK3, HYOU1, SEMA3C, AREG, HSP90B1, PM20D1, PABPC1, ATP1B3, LANCL2, PPP6R3, DNAJC3, SCEL, TRAPPC9, NEDD4L, NR4A3, AGO2, LRP12, EXT1, MYO1E, INTS6, HSPA8, MYOF, MYO5B,
PDLIM5, TJP1, SRGAP1, CEACAM6, SYAP1, HNRNPA2B1, RABGEF1, SON, PLEC, KRT18, SLC7A11, ZSWIM6, DDX5, PPP1R15A, SMYD3, MORF4L2, NR3C1, SAMD4A, CYSTM1, RAB7A, SMOC1, SVIL, ST14, BCAR3, MT2A,
OGT, BMP6, SGMS2, DYNC1H1, APLP2, HERC4, DST, PYGL, HSP90AB1, IRS2, RPS3, PSME4, NHS, OXSR1, SETX, SLC38A2, MAP7, BRD2, JMJD1C, AKAP13, USP53, JUN, MYL6, DAPP1, PITPNB

Decreased expression (100):
ERO1A, GPRC5A, EGFR, NAMPT, SEMA4B, SMAD3, FAM13A, ZMYND8, CYP24A1, EFNA5, SOD2, FTH1, PTGS2, TXNRD1, IGFBP3, OSMR, PTPN12, NDRG1, ANXA2, DDX17, LRP1B, PKM, CES1, GCLC, NRIP1,
BIRC3, KMT2E, SLC38A1, P4HA1, SCD, RIN2, ELF3, BRWD3, RBPJ, TMEM45B, ATP1B1, NGLY1, TMEM165, RIGI, CAV1, GNPDA1, SLMAP, GRB10, PPP2R2A, TRIM56, ACSL3, TNS3, RNF19A, ZMYM2, TMTC2,
MAP3K5, PTPRJ, CDCP1, SREBF2, PARP14, ARRDC3, OFD1, BHLHE40, YEATS2, LAMA4, LAMC2, ZNF292, AKAP12, RICTOR, PDE8A, RNF217, KDM3A, RNF149, TPD52, BIRC6, FNBP1L, PHF21A, FNDC3B, CP, SBF2,
PTMA, IGF1R, PGK1, PITPNC1, CAB39, GNAS, KDM5B, ERRFI1, NT5C2, WDR45B, RAI14, SLC25A37, ZNF638, UBE2K, CSGALNACT1, FRY, ARHGEF12, ROBO1, MINDY2, ELF2, MAP3K2, IFNAR2, ITSN2, AKR1C1, IFNGR2

Gene list: Anethole trithione_NCI-H1573
Anethole trithione perturbation in NCI-H1573 cell line (Tahoe Therapeutics)
